BRD-K21680192_mitoxantrone_HCC515_24_h_1.11_um
Homo sapiens, Harmonizome dataset LINCS L1000 CMAP Signatures of Differentially Expressed Genes for Small Molecules

Set type: small molecule perturbation
Association: gene-small molecule associations by differential expression of gene following small molecule perturbation
Measurement: gene expression by L1000 assay

Increased expression (221):
1060P11.3, ABAT, ABCA1, ABCG2, ACACB, ADGRG2, ADM, AKAP8L, ANKRD28, ANPEP, APOBEC3G, APOLD1, ARG2, ARHGAP29, ARHGEF2, ARID4B, ATF3, ATP2B1, BAG3, BANK1, BAZ1A, BHLHE41, BMP7, BTG2, CAB39,
CADM1, CBR3, CCL18, CCN1, CCN2, CCN3, CCND1, CCNG2, CD24, CD52, CD55, CD9, CDH6, CDKN1A, CDKN1C, CDKN2AIP, CGRRF1, CITED2, CLGN, CLU, CMAHP, COL9A3, CPVL, CRIP1, CRY1,
CRYBG1, CSGALNACT1, CTNNAL1, CXCL13, CXCL14, CYP1A1, CYP1B1, DACH1, DAPK1, DDIT3, DIABLO, DKK2, DNAJC15, DPP4, DUSP6, EGFR, EGR1, EGR2, EGR3, EIF5, EPAS1, EXOC1, EZH2, EZR, F13A1,
F2RL1, F3, FGF13, FLVCR2, FOLR1, FOS, FOSB, FOSL1, FOXO3, FZD7, GADD45A, GADD45B, GATM, GCH1, GEM, GPX3, H1-0, H1-2, H2AC6, H2BC12, H2BC5, HERC5, HLA-DPA1, HLA-DQA1, HNMT,
HSPB8, ID4, IDS, IER2, IER5, IFI27, IFI44, IFI6, IFIT1, IFIT2, IGF2BP2, IRS2, ISG15, ISG20, JUN, JUND, KAT6B, KDM5B, KDM6B, KHDC4, KLF6, LIPG, LMNA, LMO3, LPIN1,
LPL, LSR, LYN, MAF, MAFF, MAP1LC3B, MCL1, MIR22HG, MS4A4A, MT2A, MX1, MYH11, MYO6, NDP, NEFH, NMB, NPC1, NR4A1, NR4A2, OASL, OSER1, PAN2, PAX8, PDLIM4, PHLDA1,
PHLDA2, PIK3R3, PKP1, PLAU, PLCG2, PLN, PLPP3, PMAIP1, PPIF, PPL, PPP1R15A, PPP2R3C, PROM1, PSAP, PTN, PXMP2, RAP1GAP, RBKS, RCAN1, RELB, RGS5, RIOK3, RIT1, RNF114, RNF167,
S100A2, SC5D, SDC4, SLC47A1, SMAD3, SMPDL3A, SNAPC1, SOX11, SOX9, SPAG4, SPRR2B, SYNE3, TBX3, TENM1, TENT5A, TFAP2B, TGFA, TIMM22, TIPARP, TJP2, TKTL1, TM4SF1, TNFRSF12A, TOP1, TP53,
TRA2B, TSC22D2, TUBB2A, TUBB2B, TUFT1, TXNIP, UBE3B, UCP2, WEE1, WSB1, YBX3, YTHDC1, ZEB1, ZFP36, ZMYM5, ZNF140, ZNF274, ZNF430, ZNF432, ZNF91, ZNF93

Decreased expression (156):
ABR, ADD3, AK4, AKR1C3, ALOX5AP, ARHGAP32, ARPC1B, ARSL, ASNS, ATP6V1D, B3GNT1, BCHE, BCL11A, BDH1, BUB1B, C3, C4BPA, CA12, CA2, CALD1, CAMKK2, CBS, CCNA2, CCNF, CD14,
CD200, CENPF, CERK, CFH, CHGB, CHST1, CLNS1A, COBLL1, COL4A5, CP, CPB1, CRTAP, CXCL5, CXCL8, DCT, DDHD2, DICER1, DLD, DLEU1, DLGAP5, DNAJC12, DNPH1, ENOSF1, EPRS1, ESR1,
F12, FABP5, FAM162A, FCHSD2, FGA, FGB, FGFR3, FGG, FTO, GALNT1, GALNT10, GALNT14, GJA1, GNG11, GRIA2, HBB, HBE1, HP, HSPA1A, ID1, IGFBP3, IGFBP7, IGL, IMPA2, ITM2A,
JCHAIN, KCTD12, KDELR3, KIF20A, KRT19, LAMB1, LCN2, LMNB1, LYPLA1, MAGEA3, MFAP3L, MLANA, MYH10, NAMPT, NIT2, NLRP2, NME4, NNMT, NRIP1, OLFM1, PAFAH1B3, PBK, PCSK1, PGK1, PGM1,
PID1, PIR, PLBD1, PLK1, PODXL, PSPH, PTGDS, PTGIS, PUS7, PYCR1, RARRES2, RGS4, S100A8, S100A9, SEMA3C, SEPHS1, SERPINA1, SERPINA3, SERPINA6, SERPING1, SIK1, SLC2A3, SLC37A4, SLC39A6, SLC39A8,
SMYD2, SNX10, SPDEF, SPINK1, SRGN, STEAP1, SULF1, TBC1D9B, TCFL5, TF, TFF1, TFF3, TFPI2, TGM2, TKT, TM9SF3, TMEM109, TMEM47, TMEM97, TNS3, TRAP1, TSPAN13, TUBB, TUSC3, UCK2,
UGT2B15, VCAN, WIF1, XIST, XPOT, ZNF652
